# K562_SNS-314 Mesylate_10nM_24h

Organism: Homo sapiens
Source: Harmonizome dataset Sci-Plex Drug Perturbation Signatures
Set type: drug perturbation
Association: gene-drug perturbation associations by differential expression of gene following drug perturbation
Measurement: gene expression by RNA-seq

SNS-314 Mesylate 10nM perturbation in K562 cell line at 24h timepoint (Sci-Plex)

Increased expression (500):
MUSK, STXBP5, MBNL1, SMYD3, CNKSR3, MAML2, MOB1B, RABGAP1L, MAP4K3, HBG1, USP32, RNF24, TBL1XR1, FAM222B, SCFD2, AFF1, MAN1A1, SLC7A11, ZMYND8, PPP1R9B, CPED1, ASCC3, TAOK3, RERE, PLCL1,
OLA1, EPB41, SEPTIN6, HMBOX1, UBE2D3, HUWE1, ARHGAP6, GBE1, ST6GAL1, ELF2, TMEM135, ACSM3, RICTOR, LRBA, SSBP2, RAP1A, FGF13, ZCCHC7, TYW1B, NSD2, PPP2R5C, FAF1, CLOCK, VWA8, PUM2,
ANKIB1, TNFAIP8, ESYT2, PRR16, CCDC91, ATP11B, ERBIN, ABHD18, ANKRD17, R3HDM1, HERC2, DMD, ARHGAP24, NBAS, ANAPC5, RHAG, CDC42BPA, ENOSF1, NIPBL, FOXJ3, P4HA1, LRCH3, FTL, AARS1, BCL2L1,
RSRP1, KMT2E, ASPM, RPS6KC1, EIF3H, SRPK2, ASXL2, MEF2C, SEC31A, TOM1L2, EIF2B3, KIF5B, UBR3, RAB11FIP1, ANKS1A, XPR1, ANAPC1, SLC9A8, MLLT10, TET1, TRPC4AP, SIK3, AUH, THOC2, ZFAND3,
NMU, PTPN11, RAPGEF2, SGMS1, USP34, CREB5, ANO10, PHTF2, CCAR1, MARCHF3, ST8SIA6, SEPTIN11, ARIH2, NEK1, STRN, P3H1, XRN1, GON4L, ACACA, CAPZA1, CHCHD3, CDK6, KCNQ5, CCDC82, PDLIM5,
CMSS1, MARK2, LRPPRC, PDIA6, ATM, PTBP3, MAP2K1, GFOD1, HOOK3, PLEKHA5, RPS6KA3, HERC1, EPS15, BTF3L4, RPLP1, DNAJC11, ATP2B1, ANGPT1, DIP2B, UBE3D, SRSF4, SETD2, CD2AP, PRAME, USP15,
FAM178B, WASF2, SERPINB9, SEC24D, NEBL, VWDE, LATS1, IGF2BP3, GPBP1L1, MAPK8, COMMD1, GNGT1, FOXK2, GLG1, TTC21B, VPS53, XPO7, CYRIB, FARS2, ADD1, HM13, VPS54, CDC42, LRRFIP1, RPS12,
UBE2K, SUCO, HSP90B1, DENND5A, TMEM164, EXOC6, PRKAR2A, BCAP29, LYN, PPP1R12B, SEC11A, ETFA, ARHGAP21, STYXL1, KIAA0232, RALA, ABHD3, HMGCR, POLR2B, PDLIM7, PPP3CC, MEIS2, NDUFS1, TCF7L2, TLK1,
PIK3CB, MYB, FAM135A, PPP3CB, GSK3B, OSBPL8, ITGB5, MAPK14, EZR, TAF1, GALM, NCOA1, SOCS4, ACTG1, MED27, RLF, CNOT6, UGGT2, SEC63, ZMYM2, KPNA1, ELOA, LRRFIP2, CCND3, CDK5RAP2,
ZBTB35, FHIT, ANKRD12, HIRA, UPF3A, RANBP9, MTIF2, AGAP3, SLC2A13, ARHGEF12, SND1, FBXO42, RPL18, TMEM116, RNF216, MYO1D, ENTPD5, AGO2, PTTG1IP, MEGF9, LAMP1, DARS1, TMEM123, QKI, SNX14,
NCAM2, PRRC2B, DGLUCY, IFNAR1, ITPR1, SLC35F5, TCERG1, TMEM192, PMEPA1, MACROH2A1, CEPT1, SMARCC1, TNFRSF1B, AK3, SENP6, MON2, PTGES2, PRKAR2B, AHCYL1, CREB1, HECTD1, TM9SF3, ZNF292, LARP4, GPCPD1,
PCMT1, SFT2D2, WDR37, AFG2A, FAM193A, PCNP, ADAM10, CNST, MARF1, PABPC1, PHKB, TSEN2, FBXL20, WIPI2, FKBP14, RSF1, IDI1, TNRC6C, ZNF367, CRADD, ASH1L, SAMTOR, MED23, SNX25, PRKX,
SNAPC4, TET2, PDIA3, BIRC6, PRPF40A, RSL1D1, TOR1AIP2, ELOVL6, CNOT4, FBXL12, TNK2, XRRA1, KDELR1, TAPT1, PDE8A, SSB, DESI2, TP53BP1, ECPAS, UBN1, ELP4, ZEB1, ZNF518A, ARID4B, PRPF4,
KAT6B, SF3B3, NCOA2, SENP7, NUP155, DNAJB6, ZNF800, CTPS2, SIMC1, ITSN2, ERC2, GABPB2, DDI2, FAM13A, RAB3GAP1, CCDC6, CYBRD1, CUL5, ANKRD13C, RNF2, SNRPD2, HBS1L, RNF4, ZFYVE28, DGKH,
UBE3C, SOS1, CCHCR1, DDX10, PTH2R, GNG5, MSMO1, TCOF1, SLC39A11, SLC30A5, NELFA, TFB1M, BTAF1, RAB5A, SNX4, AFG1L, ZNF124, GTF2IRD2B, E2F6, USP9X, ZGRF1, NAF1, POLR1A, MPZ, RCOR1,
NBR1, TMEM165, POLR2A, TMEM267, CPEB3, PPARGC1B, DCAF16, SNRNP200, SYNCRIP, ADD3, GTF2F2, AMBRA1, EEA1, MFSD2B, INTS6, RIPK1, FXN, BCL2L13, CANX, DLAT, PLAA, VAC14, PLOD1, MICAL3, COX6A1,
STIM1, COX5B, TJP1, FOXP1, POU2F1, SFXN4, ATP6V1G1, BRINP3, MAP2K5, FADS2, ARHGEF6, DLG1, CDC42BPB, AQR, MRPL20, PTDSS1, GTPBP10, RFX7, EVI5, SORT1, JMY, RPS5, NDUFA5, TBC1D15, MED15,
UQCC1, CKB, ZNF33B, NOL4L, ZNRF1, ST3GAL2, FDFT1, GRB10, FLOT1, SCARB1, MDH2, KLHDC10, MTERF1, CSDE1, EXOC1, CD320, DBT, MAP4, TBC1D22B, POLH, ICAM4, RINT1, KBTBD2, TTC27, FAM117A,
SLMAP, RNASEH1, NOSTRIN, ZNF490, SLC10A7, DCAF6, ZNF266, GALK2, RPS24, COG4, AGK, CHST11, ANKMY1, CPPED1, TBC1D23, RSPH3, TANGO6, MANBA, PIP4K2A, SLC33A1, TRAK2, SMG5, ZNF846, CSPP1, PHF7,
NME7, SDK2, RBM26, POFUT4, ABCA5, PPIL4, DNAH14, WDR70, NUDT4, UBE2N, TNRC6A, CLINT1, RPL7L1, ZFAND6, MRPS18B, CFAP251, ZFC3H1, GNA12, RAB3GAP2, GDI2, GATA2, SERPINB1, FANCL, SEC22A, TENM1

Decreased expression (500):
FLNA DIAPH1 TPR ARL15 IQGAP1 IMMP2L CHD4 KPNB1 GSE1 GAPDH CALN1 GFPT1 EIF4G1 PRKCA ANK3 NFATC3 VIM PCDH9 AGAP1 MED13 NUP214 GRB2 MSI2 MKI67 HSP90AA1
BRWD1 RTN4 CCDC57 KMT2A MYO19 HBG2 CALU CUX1 MCAM LOC112694756 PRRC2C NCALD ZDHHC14 ILRUN PKM GABRG3 TAF15 POLA1 AOPEP FDPS HSP90AB1 BAZ1B ZNF83 ACTN4 NLK
ENO1 RPL30 ATG7 MTDH MCPH1 RABGAP1 FBXO11 VCL SBF2 SMIM44 HIP1 YES1 RELN SPIDR FANCI OGDH CSE1L TSLIG1 UBR4 TXNRD1 IPO7 CLASP1 RACK1 SAMSN1 AK1
RPS16 PICALM BSG AGPAT3 ABL1 DOCK8 ELOVL5 TNPO2 MACF1 MACO1 OSBPL3 PTPRJ PBRM1 NALF1 MICU1 BMP2K SCN9A BLTP3A UTP20 PPP6R2 KNL1 NCAPG2 LUZP1 TIMP1 TRAK1
SLC1A5 GMPS NPEPPS CERS6 POTEF SRSF10 MCM3AP PRKAA1 TNRC18 GPATCH8 RPL8 PI4KA TPM3 UBE2R2 JARID2 SUZ12 TACC3 CDC27 RHCE DDX46 KHSRP SFXN1 TMEM131 TRIM24 MAP3K20
MBD5 CRK ATF7IP2 KLHL22 CHD1L PNPT1 PHACTR4 SNRPB CDCA2 WDFY3 SORCS1 MAPK1 GNAQ RPL28 PTP4A2 REV1 DNMT1 TUBB ADGRB3 MTREX THRAP3 DYNC1H1 SPTBN1 NPRL3 SMG6
GMDS PTGES3 GMPR WAC RTN3 TAOK1 LIMS1 KIF18B ARHGAP12 SCAF4 MAGI3 TBC1D8 RRM1 SLC5A3 VKORC1L1 NCOR1 DIAPH3 MTCL2 SNAP29 PPHLN1 RFC2 RBBP4 HELZ SQSTM1 PPM1F
ARL8B CENPK RCC1 RPS8 CAVIN1 FAM168A PCED1B BRIP1 MAN1A2 ZNF562 PLCB1 TANK RSBN1L NFAT5 USP3 PNN ERGIC1 MCM7 C1orf159 YARS1 EIF3M KDM6A FNIP2 VMP1 XRCC2
CLIC1 TRMU CFLAR SLC25A1 CHEK2 SMARCA4 NFE2L1 FNBP4 RILPL1 CEP85L WWOX AFTPH MTHFD1L ITGB1 TMPO CHD8 ELL2 SLC2A3 BRCA1 FOXN2 OXNAD1 PI4KB ZNRF3 MOSMO TTC28
SUMF2 DNM2 FKBP5 MAP3K5 AATF SIPA1L1 IGF1R RC3H2 INPP4A ATP6V0A2 ANKRD27 RPL4 MLXIP KCMF1 ADAM17 NR2C2 XPC CD81 NUP210 SMC4 KATNA1 CNTNAP2 ADCY7 NMT1 NASP
RPL22 ZMIZ1 KRT18 VAPA MTPN TCP1 LZIC AHI1 ATIC SUGP2 RYBP TCF25 TIAM2 ORC3 ZHX3 TASOR2 ACSS2 NEDD4 CD44 SPECC1 RNF157 DHDDS EXOSC10 OSBPL6 ZEB2
PTPRS STIP1 EZH2 MCM6 NUP98 PRDX1 ARHGAP25 RABEPK NOL9 CBX5 BAZ2A MYH10 AP1G1 RPS11 RIPOR3 SEC61A1 SNX5 EXOC2 BTBD9 COASY RASSF3 IGF2BP1 SIL1 ERICH1 XIAP
HOMER1 DPM1 MCU MYO1E TUFM BBS4 PTK2 ARRB1 JPT1 PPIG TPP2 CDT1 SAP130 DIDO1 ECE1 TLN1 NFE2L2 HNRNPL TRPM7 INTS8 ARG2 KRIT1 TBCD UBAP2 PRNP
MYDGF TEX2 ITFG1 VTI1A MRPL4 PTPN1 FNBP1 NUP205 SLTM EXT1 H2AC6 DPP8 DCP1A ADAM9 EP300 STT3A RALY SASH1 SON SLC43A3 NIBAN2 TANC2 CTSL G3BP1 FUS
RPL13A KRT8 KDM1A MTCL1 RPS3 NRDC CLEC16A H2BC11 WDR4 RBM20 ABCB8 CBL GCLC RFX2 KMT5B MCM10 ZNF611 HSPA8 AHNAK ORC4 TACC1 CWC25 URM1 EIF5AL1 RCL1
RPL27A FANCM KYAT1 BRIX1 CMPK1 SESN2 LETMD1 CEP85 ZFYVE16 BMAL2 ARF1 RPS9 EIF2S3 EXOC4 CDK4 PARN POLR1B CRKL GART RHOBTB3 VPS29 KIF18A ASAH1 PFKFB3 LPIN1
KIF14 ADGRE5 POGZ ARHGAP11A IBTK PPP4R1 PITPNA RABEP1 VAPB NR2F2 PPRC1 SLC37A3 RNF103-CHMP3 GNPDA1 ACO2 TPI1 CTR9 NIBAN1 HP1BP3 CASP2 HPCAL1 PTPN4 MTHFR EIF4G2 SF3A3
MRPS27 MORF4L2 ZNF804B EVL GDA TEAD1 SEC24A ACTR3C SIN3A PLEKHM2 ARFGEF1 CSTPP1 PXDN DAPK1 RAB1A P4HB MACROD1 TTL DHX33 TMOD3 UBE2G2 CAPNS1 ATP5MG SAFB DEAF1
PRPSAP1 EMP3 TOP2B AP3B1 ARIH1 NSMCE2 LRP6 CREBBP NFE2 XRCC4 AKAP1 NR2C1 PRKACB HNRNPU USP39 TXNIP PTPN12 RUFY2 RAB28 C19orf25 TAGLN2 WDR7 ATAD5 RBBP8 NR1H2
DNM1 SPPL2A KIF2A MGST3 TRIM37 CEP120 RAD51B DDX52 SMCHD1 TPM4 TMEM63A INTS7 TBCE NPM1 UBE2L3 BICD1 GPC5 AAK1 ROCK2 PPP1R14C UBE2J2 SLC25A17 CHCHD6 XYLB RPL7A
